# Lonidamine

Organism: Homo sapiens
Source: Enrichr library LINCS L1000 Chem Pert Consensus Sigs
Set type: genes differentially expressed after treatment with a drug or compound
Resource: https://maayanlab.cloud/sigcom-lincs/#/Download

Up-regulated or higher (246):
ADGRL3, AGA, AIMP2, AK4, ALDOB, ANK2, ANKRD11, ANO1, ANPEP, AQP3, ASAP2, ASCL1, ASS1, ATG3, ATP1A2, ATP2B1, BAALC, BBOX1, BCAT1, BCHE, BEX1, BHLHE41, CA2, CALB1, CALML4,
CALML5, CANT1, CAPRIN2, CCL5, CCNB2, CCNE2, CD69, CD96, CDC20, CDH2, CDK6, CHRNA9, CIRBP, CLEC11A, COMMD8, COTL1, CRIP1, CSPG5, CXCL12, CXCL14, DDHD2, DDX3Y, DHRS2, DSC1, DSP,
DTL, EAPP, ECI2, EFHD1, EGLN3, EIF1AY, EIF4EBP1, ERLIN2, FABP1, FABP7, FCGBP, FGFR1, FJX1, FKBP3, FOXG1, G0S2, GAD1, GATM, GCA, GFAP, GINS2, GNAQ, GOLGA8H, GOLT1B, GPM6A,
GPM6B, GPRC5B, GRAMD1C, GRAMD2B, HAL, HAMP, HAPLN1, HAT1, HBB, HEY1, HEY2, HMGB2, HMGCS2, HOMER1, HOXB6, HOXC10, HPGD, HSPA1A, HSPA8, IGFBP5, INAVA, INHBE, ITM2C, JPT1, KBTBD11,
KCNF1, KCNJ16, KDM5D, KIFAP3, KLF10, KLF6, KRT2, KRT20, KRT7, KRT8, LAMP5, LANCL1, LCE2B, LIMA1, LMO2, LRRC17, LRRFIP1, LYZ, MAGEA12, MATN2, MBNL2, MCM6, MDK, MEOX1, MFAP3L,
MLLT11, MMP16, MPO, MPPED2, MT1F, MT1G, MT1H, MT1X, MT3, MTHFD2, MUC16, NAP1L2, NAT1, NIT2, NKX2-2, NME1, NMI, NSG1, NUBPL, NUCB2, NUP85, NUP93, OGFOD1, OLFML3, OXTR,
PBLD, PCK1, PCLAF, PDE8B, PDZK1, PFKFB3, PFN2, PKP2, PLAT, PLEKHJ1, PLGRKT, PLP1, PMP2, PNMA1, PODXL, POLG2, PON2, POP5, POSTN, PPBP, PPIF, PPP2R2B, PSAT1, PSPH, PTPRZ1,
PTTG1, PUF60, RCAN1, RCN1, RGS1, RGS4, RPA3, RPS4Y1, RTN1, RUFY3, RWDD3, S100B, SALL1, SAMSN1, SCG3, SCG5, SCGB2A1, SCGB2A2, SCRG1, SERPINE2, SGPL1, SLC20A1, SLC26A3, SLC2A3, SLC30A9,
SLC4A4, SNX11, SORL1, SPAG16, SPCS3, SRGN, SST, STK10, SUB1, SUPV3L1, SYNGR3, SYNM, TAC1, TF, TFF3, THBS2, THY1, TIAM1, TIMM9, TMEM14A, TMEM176B, TOM1L1, TOR1A, TOX, TPBG,
TRIM14, TRIM36, TRIM9, TSC22D3, TUBB2B, TUSC3, TXN, TXNDC9, TYMS, TYROBP, TYRP1, UBQLN2, UCHL1, UCP2, UGT2A3, UGT2B28, USP9Y, VPS35, XPO7, ZFP36L1, ZWINT

Down-regulated or lower (243):
CDC37, TSPAN4, PERP, CEACAM6, PDE4D, SLC6A14, CADM1, NUP50, FOXO1, PPP1R13L, DNAJA3, GJA1, CXCL1, PRKACA, PGD, FUCA1, CERS2, CLCN3, NDST1, P3H2, KLHL24, GMPR, SVIL, BASP1, MICALL1,
BIK, STK26, EPHX1, BAG1, COBLL1, CASP10, HIC2, CXCL2, EXT1, IPO13, LPAR6, TGFBR2, TGM2, TM7SF2, FOXC1, MSMB, CEMIP, SFRP4, CUX1, IL1R1, MAP7, MAPKAPK5, INSIG1, SFTPD, RERE,
KRT5, SCGB1A1, SPRR1B, CCN5, KRT17, DSG3, HEBP2, MAFB, ZNF652, ALDH3A2, PNPLA6, GLUL, SESN1, KEAP1, CPB1, TPSAB1, NPC1, CCL18, ACSL1, NR4A1, PRELP, SREBF2, KIAA0930, PELI1, PLEKHM1,
UBAP2, NAPA, SHROOM2, C2, GSTP1, KLK11, CTSD, LTA4H, CHST2, TKT, NID2, IRS1, SHB, CD320, TPSB2, PHACTR2, MYO1B, SCPEP1, CKB, PPP3CA, MARCO, EPHA2, SPOCK1, DCN, COL18A1,
CHIT1, MAFF, DLX5, AKR1C1, KRT13, ACSL3, JAG1, RMND5A, IGFBP4, PGC, WASF2, SH3BP4, SFTPB, NDNF, ST6GAL1, PLEKHM2, FBLN1, CHST15, IL1RN, SPRR3, SREBF1, IKZF1, EDRF1, CXCL3, VGLL4,
SLC16A6, ADIPOR2, TIPARP, LEF1, TMEM158, CEBPD, RPS6KA2, SCD, MCOLN1, BTG2, PPL, KIF13B, NRP1, S100A9, MARK4, MAOA, CCL2, SLC39A8, HMG20B, SLPI, SOD2, EFNA1, ID1, GEM, NEDD9,
TACSTD2, HMOX1, PMP22, SEMA3C, PRDX2, ACO2, ABHD17A, SH3BP5, GPRC5A, KLK2, SC5D, DHCR24, LSS, GULP1, CDA, MN1, CCL20, TMPRSS2, LUM, HSPG2, GPNMB, CAV1, OSBPL10, CAV2, JADE2,
MMP7, IRS2, PGGHG, RELB, ZNF589, EPAS1, DAPK1, SLCO4A1, BRD1, CRNN, CSGALNACT1, SERPINB2, TM4SF1, ADH1B, KLK10, PC, MYOF, PLD3, CCR1, HIRA, QPCT, HLA-DQA1, DHCR7, AKR1C2, RGCC,
SH3TC1, RHOD, CLEC3B, KCNS3, SFTPC, LPIN1, SCEL, RNASE1, UNC13B, GNG11, CYBB, SNED1, LRP5, COLEC12, ZSWIM8, PILRB, KRT6A, RXRA, FN1, PACSIN2, CXCL5, G6PD, NECTIN2, GBP2, CD46,
PHLDA2, CES1, ALDH1A1, TBX3, YME1L1, ZNF264, SFTPA2, MPHOSPH8, NEU1, SORBS2, FOXA2, HSD17B6, TNFAIP2, FGR, CXCL13, MFAP2, TPD52L1, GPC1
